Organism: Homo sapiens
Source: Enrichr library LINCS L1000 Chem Pert
Set type: genes differentially expressed after treatment with a drug or compound
Resource: https://clue.io/

Up-regulated or higher (130):
- ACAT2 (acetyl-CoA acetyltransferase 2)
- ACKR3 (atypical chemokine receptor 3)
- ADA (adenosine deaminase)
- ADAMTS5 (ADAM metallopeptidase with thrombospondin type 1 motif 5)
- AKAP8L (A-kinase anchoring protein 8 like)
- ALDOB (aldolase, fructose-bisphosphate B)
- ANGPTL2 (angiopoietin like 2)
- ANK2 (ankyrin 2)
- ANKRD10 (ankyrin repeat domain 10)
- ANKRD36B (ankyrin repeat domain 36B)
- AOC1 (amine oxidase copper containing 1)
- AQP3 (aquaporin 3 (Gill blood group))
- ARAP2 (ArfGAP with RhoGAP domain, ankyrin repeat and PH domain 2)
- ARHGEF3 (Rho guanine nucleotide exchange factor 3)
- ASPN (asporin)
- AZGP1 (alpha-2-glycoprotein 1, zinc-binding)
- BCAM (basal cell adhesion molecule (Lutheran blood group))
- BCL11A (BCL11 transcription factor A)
- BTK (Bruton tyrosine kinase)
- CALB1 (calbindin 1)
- CCL18 (C-C motif chemokine ligand 18)
- CCNG2 (cyclin G2)
- CD55 (CD55 molecule (Cromer blood group))
- CD86 (CD86 molecule)
- CDK5R1 (cyclin dependent kinase 5 regulatory subunit 1)
- CFD (complement factor D)
- CHI3L1 (chitinase 3 like 1)
- CHI3L2 (chitinase 3 like 2)
- CHL1 (cell adhesion molecule L1 like)
- CHST2 (carbohydrate sulfotransferase 2)
- CLIC2 (CLIC family member 2)
- CSGALNACT1 (chondroitin sulfate N-acetylgalactosaminyltransferase 1)
- CTSK (cathepsin K)
- CTSS (cathepsin S)
- CXCR4 (C-X-C motif chemokine receptor 4)
- CYBA (cytochrome b-245 alpha chain)
- DDR1 (discoidin domain receptor tyrosine kinase 1)
- ENPEP (glutamyl aminopeptidase)
- ERBB4 (erb-b2 receptor tyrosine kinase 4)
- EVI2A (ecotropic viral integration site 2A)
- EVI2B (ecotropic viral integration site 2B)
- F13A1 (coagulation factor XIII A chain)
- FCGR2B (Fc gamma receptor IIb)
- FOXC1 (forkhead box C1)
- FOXO4 (forkhead box O4)
- GAB2 (GRB2 associated binding protein 2)
- GLS (glutaminase)
- GPNMB (glycoprotein nmb)
- GUSBP3 (GUSB pseudogene 3)
- HERC5 (HECT and RLD domain containing E3 ubiquitin protein ligase 5)
- HLA-DOB (major histocompatibility complex, class II, DO beta)
- HLA-DQA1 (major histocompatibility complex, class II, DQ alpha 1)
- HMGCS1 (3-hydroxy-3-methylglutaryl-CoA synthase 1)
- HMOX1 (heme oxygenase 1)
- HOMER3 (homer scaffold protein 3)
- HOPX (HOP homeobox)
- HOXC10 (homeobox C10)
- IFRD2 (interferon related developmental regulator 2)
- IGFBP5 (insulin like growth factor binding protein 5)
- IKZF1 (IKAROS family zinc finger 1)
- INSIG1 (insulin induced gene 1)
- ITM2A (integral membrane protein 2A)
- KLHDC8A (kelch domain containing 8A)
- KLK10 (kallikrein related peptidase 10)
- KLK11 (kallikrein related peptidase 11)
- KYNU (kynureninase)
- LINC00342 (long independently transcribed non-coding RNA 342)
- LMO3 (LIM domain only 3)
- LOC220594
- MAFB (MAF bZIP transcription factor B)
- MAN1A1 (mannosidase alpha class 1A member 1)
- MAST4 (microtubule associated serine/threonine kinase family member 4)
- MFAP5 (microfibril associated protein 5)
- MGP (matrix Gla protein)
- MMP3 (matrix metallopeptidase 3)
- MYCN (MYCN proto-oncogene, bHLH transcription factor)
- NFIL3 (nuclear factor, interleukin 3 regulated)
- NQO2 (N-ribosyldihydronicotinamide:quinone dehydrogenase 2)
- NUPR1 (nuclear protein 1, transcriptional regulator)
- P2RX5 (purinergic receptor P2X 5)
- PAFAH1B3 (platelet activating factor acetylhydrolase 1b catalytic subunit 3)
- PAX6 (paired box 6)
- PHYH (phytanoyl-CoA 2-hydroxylase)
- PIGB (phosphatidylinositol glycan anchor biosynthesis class B)
- PIK3R3 (phosphoinositide-3-kinase regulatory subunit 3)
- PLAAT4 (phospholipase A and acyltransferase 4)
- PLPP3 (phospholipid phosphatase 3)
- PRKD3 (protein kinase D3)
- RAB25 (RAB25, member RAS oncogene family)
- RHOB (ras homolog family member B)
- RHOBTB3 (Rho related BTB domain containing 3)
- RPL31 (ribosomal protein L31)
- RRAGD (Ras related GTP binding D)
- RUNX1 (RUNX family transcription factor 1)
- S100A14 (S100 calcium binding protein A14)
- SAT1 (spermidine/spermine N1-acetyltransferase 1)
- SCD (stearoyl-CoA desaturase)
- SCGB2A2 (secretoglobin family 2A member 2)
- SELENOP (selenoprotein P)
- SH3BP5 (SH3 domain binding protein 5)
- SH3YL1 (SH3 and SYLF domain containing 1)
- SLC1A3 (solute carrier family 1 member 3)
- SLC39A8 (solute carrier family 39 member 8)
- SLC5A3 (solute carrier family 5 member 3)
- SLC67A1 (solute carrier family 67 member 1)
- SLC7A7 (solute carrier family 7 member 7)
- SNAP25 (synaptosome associated protein 25)
- SNHG32 (small nucleolar RNA host gene 32)
- SOD2 (superoxide dismutase 2)
- SOX4 (SRY-box transcription factor 4)
- SPARCL1 (SPARC like 1)
- SULT1A1 (sulfotransferase family 1A member 1)
- SULT1A2 (sulfotransferase family 1A member 2)
- SULT1C2 (sulfotransferase family 1C member 2)
- TMEM97 (transmembrane protein 97)
- TMSB15A (thymosin beta 15A)
- TMT1A (thiol methyltransferase 1A)
- TNC (tenascin C)
- TPBG (trophoblast glycoprotein)
- TPSAB1 (tryptase alpha/beta 1)
- TPSB2 (tryptase beta 2)
- TSC22D3 (TSC22 domain family member 3)
- UCP2 (uncoupling protein 2)
- USP34 (ubiquitin specific peptidase 34)
- VAV3 (vav guanine nucleotide exchange factor 3)
- VGLL4 (vestigial like family member 4)
- VPS51 (VPS51 subunit of GARP complex)
- YPEL5 (yippee like 5)
- ZNF292 (zinc finger protein 292)
- ZNF91 (zinc finger protein 91)

Down-regulated or lower (87):
ACTN1 AKR7A2 ALDH1A1 ARHGAP29 ARL4C AXL BEX1 CAPZB CCN1 CCND1 CDC42 COL4A2 CSE1L CTPS1 DEGS1 DKK1 DLK1 DNM1L E2F2 EIF5A EMP1 EPHA2 ERGIC2 F3 FGFR2
FHL2 FOSL1 GBP1 GNA11 GNAS HAPLN1 HIGD1A HLA-DQA1 HSD17B12 HSPA8 IGFBP2 IGFBP7 IGHD JCHAIN KRT18 KRT5 LDHB LRIG1 LRRC59 MAFF MLLT11 MYCBP NEDD9 NME1 OLFM4
OXTR PDGFA PHB1 PLAT PLOD2 POLE2 PRSS2 PRSS23 PRSS3 PTX3 PUF60 RGS4 SEC22B SEH1L SERPINE1 SFPQ SLC16A3 SLC2A1 SLPI SRGN SRRM1 STAT1 TACSTD2 TCN1 TFAP2B
TGFBR2 THBS1 TIMP3 TIPARP TPM1 TSC22D2 TUBB6 TXNRD1 UAP1 UBE2N UCHL1 WDR1

Gene set: LJP005 HS578T 24H-foretinib-10
